Gene list: LJP006 MCF7 24H-geldanamycin-0.37
Species: Homo sapiens
Database: Enrichr library LINCS L1000 Chem Pert
Set type: genes differentially expressed after treatment with a drug or compound
Resource: https://clue.io/

Up-regulated or higher (125):
- ABCC5 (ATP binding cassette subfamily C member 5)
- ABHD6 (abhydrolase domain containing 6, acylglycerol lipase)
- ADAM10 (ADAM metallopeptidase domain 10)
- ALCAM (activated leukocyte cell adhesion molecule)
- AMIGO2 (adhesion molecule with Ig like domain 2)
- BCAM (basal cell adhesion molecule (Lutheran blood group))
- BCHE (butyrylcholinesterase)
- BNIP3L (BCL2 interacting protein 3 like)
- BPIFA1 (BPI fold containing family A member 1)
- C1QA (complement C1q A chain)
- C1QB (complement C1q B chain)
- CCNG1 (cyclin G1)
- CCNG2 (cyclin G2)
- CD163 (CD163 molecule)
- CD44 (CD44 molecule (IN blood group))
- CDH3 (cadherin 3)
- CDK5RAP3 (CDK5 regulatory subunit associated protein 3)
- COL1A1 (collagen type I alpha 1 chain)
- COL1A2 (collagen type I alpha 2 chain)
- COL3A1 (collagen type III alpha 1 chain)
- CPE (carboxypeptidase E)
- CRTAP (cartilage associated protein)
- CRYZ (crystallin zeta)
- CSDE1 (cold shock domain containing E1)
- CYFIP2 (cytoplasmic FMR1 interacting protein 2)
- DAZAP2 (DAZ associated protein 2)
- DDIT4 (DNA damage inducible transcript 4)
- EFCAB14 (EF-hand calcium binding domain 14)
- EIF4B (eukaryotic translation initiation factor 4B)
- ENO2 (enolase 2)
- EPAS1 (endothelial PAS domain protein 1)
- ERBB2 (erb-b2 receptor tyrosine kinase 2)
- ERBB4 (erb-b2 receptor tyrosine kinase 4)
- FADS1 (fatty acid desaturase 1)
- FADS2 (fatty acid desaturase 2)
- FAM13A (family with sequence similarity 13 member A)
- FBN2 (fibrillin 2)
- FOXO4 (forkhead box O4)
- FTH1 (ferritin heavy chain 1)
- FXR1 (FMR1 autosomal homolog 1)
- GABARAPL1 (GABA type A receptor associated protein like 1)
- GATA2 (GATA binding protein 2)
- GLUL (glutamate-ammonia ligase)
- GOLGB1 (golgin B1)
- GOLPH3L (golgi phosphoprotein 3 like)
- GPNMB (glycoprotein nmb)
- GPX3 (glutathione peroxidase 3)
- GRAMD2B (GRAM domain containing 2B)
- H2AC6 (H2A clustered histone 6)
- HECA (HECA ribonucleoprotein granule regulator)
- HLA-E (major histocompatibility complex, class I, E)
- HMGCR (3-hydroxy-3-methylglutaryl-CoA reductase)
- HMGCS1 (3-hydroxy-3-methylglutaryl-CoA synthase 1)
- HMGN3 (high mobility group nucleosomal binding domain 3)
- HSP90B1 (heat shock protein 90 beta family member 1)
- HSPA1A (heat shock protein family A (Hsp70) member 1A)
- HSPA8 (heat shock protein family A (Hsp70) member 8)
- HSPH1 (heat shock protein family H (Hsp110) member 1)
- IDI1 (isopentenyl-diphosphate delta isomerase 1)
- IGL (immunoglobulin lambda locus)
- IRS2 (insulin receptor substrate 2)
- KDM3A (lysine demethylase 3A)
- KLHL24 (kelch like family member 24)
- LDHB (lactate dehydrogenase B)
- LETMD1 (LETM1 domain containing 1)
- MAOA (monoamine oxidase A)
- MBOAT7 (membrane bound acylglycerophosphatidylinositol O-acyltransferase MBOAT7)
- ME1 (malic enzyme 1)
- MKRN1 (makorin ring finger protein 1)
- MLLT11 (MLLT11 transcription factor 7 cofactor)
- MOAP1 (modulator of apoptosis 1)
- MSMO1 (methylsterol monooxygenase 1)
- MXI1 (MAX interactor 1, dimerization protein)
- MYO6 (myosin VI)
- NBR1 (NBR1 autophagy cargo receptor)
- NDRG1 (N-myc downstream regulated 1)
- NPC2 (NPC intracellular cholesterol transporter 2)
- NPTX2 (neuronal pentraxin 2)
- NUCB2 (nucleobindin 2)
- OBSL1 (obscurin like cytoskeletal adaptor 1)
- OSBPL9 (oxysterol binding protein like 9)
- P4HA1 (prolyl 4-hydroxylase subunit alpha 1)
- P4HA2 (prolyl 4-hydroxylase subunit alpha 2)
- PAN2 (poly(A) specific ribonuclease subunit PAN2)
- PCCA (propionyl-CoA carboxylase subunit alpha)
- PFKM (phosphofructokinase, muscle)
- PIK3R3 (phosphoinositide-3-kinase regulatory subunit 3)
- POSTN (periostin)
- PRAME (PRAME nuclear receptor transcriptional regulator)
- PTOV1 (PTOV1 extended AT-hook containing adaptor protein)
- QPRT (quinolinate phosphoribosyltransferase)
- RAMP1 (receptor activity modifying protein 1)
- RARRES1 (retinoic acid receptor responder 1)
- RNASE1 (ribonuclease A family member 1, pancreatic)
- RPL31 (ribosomal protein L31)
- SAT1 (spermidine/spermine N1-acetyltransferase 1)
- SC5D (sterol-C5-desaturase)
- SCNN1A (sodium channel epithelial 1 subunit alpha)
- SCPEP1 (serine carboxypeptidase 1)
- SDCBP (syndecan binding protein)
- SECISBP2L (SECIS binding protein 2 like)
- SESN1 (sestrin 1)
- SFRP1 (secreted frizzled related protein 1)
- SKAP2 (src kinase associated phosphoprotein 2)
- SLC11A2 (solute carrier family 11 member 2)
- SLC7A8 (solute carrier family 7 member 8)
- SNHG32 (small nucleolar RNA host gene 32)
- ST13 (ST13 Hsp70 interacting protein)
- STC1 (stanniocalcin 1)
- SULT1A1 (sulfotransferase family 1A member 1)
- TBX3 (T-box transcription factor 3)
- TFPI (tissue factor pathway inhibitor)
- TIMP3 (TIMP metallopeptidase inhibitor 3)
- TMEM45A (transmembrane protein 45A)
- TMT1A (thiol methyltransferase 1A)
- TNNT1 (troponin T1, slow skeletal type)
- TRIM22 (tripartite motif containing 22)
- TXNIP (thioredoxin interacting protein)
- UBXN7 (UBX domain protein 7)
- UCHL1 (ubiquitin C-terminal hydrolase L1)
- UCP2 (uncoupling protein 2)
- VPS13C (vacuolar protein sorting 13 homolog C)
- VTCN1 (V-set domain containing T cell activation inhibitor 1)
- YPEL5 (yippee like 5)
- ZMYND8 (zinc finger MYND-type containing 8)

Down-regulated or lower (97):
ASF1B BRCA1 CA2 CCDC85B CCND1 CCNE2 CDC25A CDC6 CDCA4 CENPU CXCL14 CYBA DCTPP1 DESI1 DHFR DSCC1 DTL ECI1 EGR3 EIF4EBP1 ENO1 EREG EXO1 EXOSC2 EZH2
F12 F2RL1 FABP5 FEN1 FHL1 GINS1 GINS2 GLRX2 GPM6A H2AX HELLS HNRNPAB ID1 IGHM JAG1 JCHAIN KLF4 KLK6 LAGE3 LGALS4 LIG1 LOXL1 LSM7 MCM10 MCM2
MCM3 MCM4 MCM5 MCM6 MCM7 MELK MYBL2 MYC NR2F6 NXT1 PAFAH1B3 PAQR4 PCNA PDSS1 PHLDA2 PNP POLE2 POLR1G PPA1 PRIM1 PRSS3 PSMC3IP PUS7 PXMP2 PYCR1
RBBP8 RFC2 RFTN1 RMI1 RPA3 RRM2 RRS1 SCO2 SERPINA1 SLC37A4 SPINK5 SRM TFDP1 THBS1 TIAM1 TIMM8B TIPIN TMEM109 TNC TSEN2 TUBA4A UNG
